Organism: Homo sapiens
Source: Harmonizome dataset LINCS L1000 CMAP CRISPR Knockout Consensus Signatures
Set type: gene perturbation
Association: gene-gene associations by differential expression of gene A following perturbation of gene B
Measurement: gene expression by L1000 assay

Increased expression (249):
PPP1R1A, TMSB15A, EEF1A2, GNA11, SPINK1, OLFM1, COL15A1, NVL, DEGS1, RPS4Y1, PDE10A, CYTH1, PLOD2, FABP6, LIMCH1, CPE, NCAM1, CBX6, LUM, ACTG2, ALB, CHN2, ASRGL1, ARG2, NMU,
STC1, DES, ASPH, CFH, RNPS1, ETFB, CPVL, SEMA3C, SDC2, CRYM, GPC3, L1CAM, GRB14, ADO, REEP1, ARNT2, DEFB1, FAM114A1, APOB, IGFBP1, TFPI, MRPL12, CHKB, SERPINF1, SMARCA1,
SERPINA3, PLK1, NPTX2, P4HB, ANXA10, TFF1, SPOCK1, INPP5A, LGALS13, RAMP1, ZBTB18, AKR7A2, GOLGA8A, IDH2, BAD, SELENOP, POLR2I, MAOA, CDKN1C, HOXC6, IGF2BP3, MOCOS, NPM3, CLGN, LSM5,
USP13, LYZ, PRKACB, RTN1, FRS2, ZCCHC24, NIBAN1, NDN, HNMT, SPON2, NKX3-1, HLA-DQA1, APOH, TMX4, ENPP2, FAM13A, TOX3, SLC3A1, CPS1, CNPY3, CSGALNACT1, TBC1D9, SLC6A8, PLPPR1, BPHL,
PLA2G4A, GAMT, SFRP1, CNN1, ALDH1A2, APOC3, ZNF395, HABP2, PCGF2, AMBP, ATP5F1D, H2AZ2, TLE5, C1orf115, GNAS, A2M, ORC1, APOA1, PTGER3, MTA1, CD40, CDCA3, TNC, CIB1, AHSG,
TXNDC9, RACGAP1, INA, PDLIM3, PDE1A, OGFOD3, TWF2, CADPS2, ASGR2, WNT5A, MZT2A, TMEM14B, DUOX2, SLC25A6, PCP4, C4BPB, MCRS1, ALDOA, PEG3, SERPINA7, CHN1, NRGN, PSCA, RGS5, ITIH2,
UCP2, THAP7, COL4A5, EPS8, TACC3, ZNF239, POLR2E, TMEM45A, ADCY1, MYH11, PLCL1, HLA-DPA1, GTSE1, PLA1A, NUAK1, FBL, CCT4, HOMER2, AKR7A3, VKORC1, DMBT1, TLE2, F3, KCNK3, STK39,
SST, SLC25A1, PDE2A, WFDC2, FUCA1, LSM2, SF3B5, GMDS, EHHADH, COPS7A, GLB1L2, MCUB, HSD17B2, FCMR, UBE2S, TMX1, PHB2, PLA2G2A, EIF3L, UQCR10, RUVBL1, PPP2R3A, PDGFRL, TMEM51, SHTN1,
CRP, KLHDC3, HDAC1, GNG11, CAMK2N1, CIRBP, CDKN2C, WTAP, NKX2-2, MMP1, MBL2, GSDME, CSDE1, SUCLG2, RUFY3, SEPTIN10, DAP, SMARCB1, SH3BGRL, TCF25, SCAMP4, PLN, CCL21, RNH1, ALDOB,
BNIP3, ECI2, MYOC, F5, SNAP25, BID, ACP3, RERE, RPS5, THOC5, MYG1, TBCB, DBN1, GNMT, CD1C, GCHFR, SNRNP25, RAI2, DNAJC12, APLP1, DPYSL3, CENPM, TWF1, PPP1R3C

Decreased expression (250):
CEACAM6, S100P, KLK10, S100A8, CCN2, S100A9, BBOX1, CLIC5, FABP5, CHI3L1, PITX3, KRT14, S100A12, IFI27, ADIRF, NEBL, AOC1, HMGCS1, SERPINB5, ID4, TRIM29, GJA1, CHAC1, AUTS2, HOPX,
DSG3, RGS1, CTSD, FGFBP1, SERPINB2, HSPA1A, EMP1, NOTCH1, MYB, EFNB2, S100A11, GPRC5A, KLF5, SLPI, PI3, CEACAM5, RCAN1, CXCL2, CD9, NEAT1, KLK6, ATF3, LEF1, PHLDA1, LTF,
NFATC3, CRYAB, CCNA2, AREG, KRT5, KRT6A, RHOB, IRS2, ZBED2, PTK2B, STC2, PDHX, IFITM1, SPRY2, FERMT1, CRABP2, FXYD3, STK38, HBD, INHBA, ALOX5AP, GALNT1, PXDN, LCN2, CEACAM8,
ID3, CEMIP, NAMPT, XIC, H2BC5, CDH17, HTRA1, SPRR1B, KLK11, CXCL8, CD69, CEACAM1, PGGHG, C1QB, IGLL1, TACSTD2, SFRP4, BGN, MCL1, TM4SF1, MMP9, PTGER4, CST7, TARP, IFRD1,
FCGR3B, CDH11, GATAD2A, ELANE, CXCL10, TIMP3, S100A14, FAR2, DEFA4, CXCL3, RIT1, ASCL1, KRT16, PCTP, IFITM2, SCGB2A2, TMEM100, CSF2RB, KRT6B, WIPI1, LTBP2, ABLIM1, TYMS, CHST15, GSTP1,
H2AC6, CLC, OAT, HMOX1, IER5, ANGPT1, SCEL, PPFIA1, CHD7, SATB2, RELB, BPGM, PRSS3, ANXA3, TCTA, MNDA, COL11A1, TRIM22, SLC2A3, GRN, SIK1, DNAJB6, MAP7, ABCG2, HCLS1,
DSC2, ALDH5A1, HSPB1, NCF4, FAM107A, RANBP9, PELI1, ASS1, VPREB1, RND3, GSTA4, JMJD6, C1QA, TMEM176B, AEBP1, PLS3, PTPRN2, ABHD4, LTBP1, SOX4, ADD3, ESRP1, DYNLL1, C5AR1, PKP1,
MGAM, FLRT3, CDH1, KRT15, SLC27A2, PERP, COL5A2, HBEGF, ASXL2, SLC2A5, SLC12A2, CXCL11, BPI, CTSV, BLVRB, NMRK1, CDKN1A, MMP8, LGALS3, MAP1LC3B, ECM1, LAMP3, SMAD7, GAB2, ANXA1,
ATP6V1C1, POLR3G, ITPRID2, ARAP2, CTSZ, SERPINE2, MNAT1, TOX, ITGAM, SLC6A14, SOX9, ZFP36, KLK8, CSRP2, RSAD2, SCD, DNAJB9, SUGCT, IGFBP4, RGS4, SH3YL1, KLF10, TSPAN3, S100A10, AMACR,
MZB1, CNOT4, CRCT1, CD59, SLC39A8, BMP2, NCOA2, EREG, LPIN1, PRKD2, FMO2, TRAPPC6A, GM2A, CEBPG, CSTA, ARG1, SPOCK2, AK1, XBP1, SLC14A1, TPP1, GPM6B, SIRT3, GBP1, ISLR

Set: PLCD1
phospholipase C, delta 1. This gene encodes a member of the phospholipase C family. Phospholipase C isozymes play critical roles in intracellular signal transduction by catalyzing the hydrolysis of phosphatidylinositol 4,5-bisphosphate (PIP2) into the second messengers diacylglycerol (DAG) and inositol triphosphate (IP3). The encoded protein functions as a tumor suppressor in several types of cancer, and mutations in this gene are a cause of hereditary leukonychia. Alternatively spliced transcript variants encoding multiple isoforms have been observed for this gene. [provided by RefSeq, Dec 2011] (NCBI Entrez Gene Database, 5333)
Link: https://ncbi.nlm.nih.gov/gene/5333
